Set: Genes Down-Regulated In Myotonic Dystrophy 1 Markers In Human Myoblasts GSE22498
Species: Mus musculus
Database: Enrichr library HDSigDB Mouse 2021
Study: GSE22498
Set type: gene signatures collected for Huntington's disease research
Resource: https://www.hdinhd.org/

Genes (48):
Sgca Sorbs2 Chrna1 Tmem71 Kirrel3 Asb5 Dmd Actc1 Fgf11 Atp10a Daam2 Tnfsf4 Celf2 Chst15 Lmo7 Pth1r Cyria Dysf Kcnh1 Myof Slc38a4 Dsp Heph Fxyd6 B3galt2
Mpp7 Timp3 Cdh11 Synpo2 Alpk3 Eno2 Musk Gfra1 Col11a1 Marcks Plat Macf1 Ina Cdh15 Gria1 Nes Myod1 Rgmb Hoxc11 Galnt5 Pde10a Phyhd1 Pgf
